Meclofenamic-Acid
Homo sapiens, Enrichr library LINCS L1000 Chem Pert Consensus Sigs

Set type: genes differentially expressed after treatment with a drug or compound
Resource: https://maayanlab.cloud/sigcom-lincs/#/Download

Up-regulated or higher (248):
LGALS8, MSX1, HOXA11, CD14, RXRA, CHERP, PRAME, SLC25A1, MAPK9, GSTA4, ANKRD10, GRIA2, MS4A6A, ATP6V0E2, MMP14, GSAP, WASL, ALDH1A2, IL2RB, MCOLN1, FKBP11, CCL8, COL4A5, ALDH1A1, PDHX,
IMPA2, CUX1, TMEM14A, RPL10, IGFBP2, KDELR1, COL4A2, S100A2, NNT, PBXIP1, PI4KA, SLC4A2, PRMT1, MUC5B, PRC1, IRF8, G6PD, EZH2, DGCR2, CCNB1, INPPL1, MBOAT7, RHOA, FIS1, LPCAT1,
C1S, ATP2B4, CHI3L1, SSX1, ARID4B, HPGD, GNLY, CPSF4, KIF5B, SLC25A4, GABRP, BRIX1, TGFBI, SLC6A8, CXCL10, TRAPPC3, COPS7A, ZNF22, SPON2, TIMM17A, COL7A1, HS3ST1, BAG2, NMT2, DUSP14,
PRR5, B4GALT3, PIAS3, NKG7, KRT17, MICU2, MED24, MUC4, PSMB5, GPR88, PRPF19, HPGDS, NT5DC2, FCER2, VPS45, MICAL3, NIPBL, ARID1A, CXCL13, AQP4, SERPINB3, TNFAIP2, C3, SPON1, ELP1,
EMP3, CAPNS1, YBX3, ECI2, TMEM259, BTBD3, MAGEB2, PGC, CUL1, TMEM267, IL32, HLA-DMB, DAPK1, FZD2, GCLC, OXA1L, MLF2, ENO2, LAIR2, VPS72, SDHAF3, MEX3D, FBN2, MAPK6, SETBP1,
CCL18, MLLT11, TMEM132A, PTCH1, CCDC86, RAMP1, SACM1L, CDK2AP1, SNCAIP, PSMD3, KLK2, CHST2, PRF1, HOXA10, ALDH3A1, SKP2, ATP6V1D, HOXB2, NXN, ACACA, CP, BSG, MEOX2, AHNAK2, PRPF31,
FGF9, PTMS, ADGRL3, PLA2G7, SLC26A2, COL4A6, MAGEA6, TGM2, ISLR, RACGAP1, PPP5C, CCR2, ACADVL, KRT16, POLE2, SFTPB, PGGHG, ACTL6A, TMPRSS2, KIF20A, HMG20B, METTL17, SIAH2, CKB, UPK1B,
PLTP, NAA15, SCARB1, CD2, EML3, E2F2, NXT2, CDK6, DMPK, CLPX, DDX47, TNFRSF21, LRBA, IDH3A, LRRC59, TAGLN2, PBK, C1QTNF3, GZMA, DIO2, LGSN, NCOR2, ADA, MFHAS1, KANK2,
MAGEA12, MAGEA3, NFATC3, PAGE4, SLC16A1, ZDHHC11, ZNF518A, FAM3C, MPPED2, MKNK1, C1QA, GCNT3, UBE3C, SLC1A3, LY6D, SCGB1A1, RRP15, PTK7, DROSHA, P2RY14, C1QB, SUB1, HOXB6, BPGM, AMDHD2,
TOP2A, CA12, RUNX3, UBE2S, EIF2AK1, DLGAP5, ZNF146, LMO4, AP5M1, DST, LRIG1, GANAB, MMP11, DNM1L, PTP4A3, AKT1, STAP1, METTL3, SNRNP70, REXO2, PTGES2, NAPA, GIPC1

Down-regulated or lower (243):
ACAT2, ACTA2, ACTR2, ACVR1, ADA2, ADAT1, ADD3, ADGRG2, ADGRG6, ADIRF, AHCY, AHR, AKIRIN1, ALCAM, AOC1, AOX1, APOLD1, AREG, ARG1, ARHGAP29, ARHGAP32, ARL6IP1, ARMCX1, ATF3, ATIC,
ATP10B, ATP6V0B, ATP8B1, AZGP1, AZIN1, BAMBI, BCAS2, BEX1, BEX4, BHLHE41, BIRC3, BLNK, BMP6, BST2, C7, CAB39, CARMIL1, CBR3, CCP110, CD200, CD52, CDH1, CDKN1A, CDKN1B, CEACAM6,
CEMIP, CEP57, CHST15, CLC, CLDN3, COLEC11, CPE, CRABP1, CRELD2, CRISPLD2, CTBS, CTSS, CXCL12, CXCL8, CYBA, CYCS, CYP4B1, DACH1, DACT1, DDIT3, DDIT4, DDX21, DEFA4, DEFB1, DIAPH2,
DKK3, DLK1, DMTF1, DNAJB4, DOK5, DUSP3, EAPP, EIF5, EIF5A, ELF1, ENPP1, EPB41L4B, EPCAM, ERAP2, ERP44, EVI2A, F2RL1, FABP1, FABP4, FBP1, FHL1, FST, G0S2, GALNT6, GAS1,
GGH, GLDC, GPM6B, GPX3, GREM1, GSTM3, HAL, HTRA1, ICAM2, ID1, ID4, IFI6, IFIT1, IFIT3, IGFBP5, IL6ST, IRF7, IRX5, ISG15, JAG1, KCNJ16, KLF2, KRCC1, KRT19, KYNU,
LEFTY1, LIN28A, LMBRD1, LMO2, LSM5, LXN, LY75, LY96, MAL, MAP1LC3B, MARCKS, MBNL1, MFAP3L, MGAM, MMP1, MMP3, MPO, MSMO1, MT1F, MT1G, MT1H, MT1HL1, MT1X, MT2A, NANOG,
NEBL, NET1, NGRN, NMRK1, NPY1R, NT5E, PADI2, PAIP2B, PAPSS2, PBX3, PCNA, PDCD4, PDIA3, PEBP1, PELI1, PHACTR4, PHLDA1, PJA2, PLIN2, PLLP, PLPBP, PPP1R16B, PPP1R3C, PROM1, PSME1,
QPRT, RAB21, RASSF2, RCN1, RELN, RGS5, RIDA, RIPK2, RNASE3, RNF128, RPS26, RPS27L, RPS6KA2, RRAGD, S100P, SARAF, SCUBE2, SDC1, SDC4, SET, SGCE, SH3YL1, SKAP2, SLC2A10, SLC2A3,
SLC35A3, SLC35E3, SLC38A2, SORL1, SPARC, SPINT2, SQOR, SRPX, SSBP2, STK10, STS, STT3A, SURF1, SYNJ1, TACSTD2, TCEAL2, TCEAL4, TEK, TF, TFPI, TFPI2, THBD, THBS1, THBS2, TMEM47,
TMT1A, TOB1, TOMM34, TSPAN8, TSPYL5, TYRP1, VNN1, XPNPEP1, XRCC5, YWHAZ, ZBTB10, ZMYND8, ZNF160, ZNF165, ZNF430, ZNF721, ZNF91, ZNF93
